Translation Checkpoint Therapeutic Targeting GSE105147 2
Mus musculus, Enrichr library RNAseq Automatic GEO Signatures Mouse

Study: GSE105147
Set type: genes differentially expressed between conditions of a GEO RNA-seq study

Up-regulated or higher (250):
Abcc4, Abcc5, Abhd2, Ace, Acta2, Adam15, Adam19, Adgrg1, Adm2, Aebp1, Akna, Aldh18a1, Aldh1a2, Anxa2, Anxa3, Apaf1, Apobec3, Arhgdib, Arhgef2, Arl4c, Arnt2, B4galt6, BC048546, Bcl2a1b, Btg2,
C1qtnf6, Cacna1c, Capg, Ccdc88a, Cd14, Cd44, Cd52, Cd63, Cd74, Cd9, Cdhr2, Cdkn1a, Cdkn2b, Cerk, Chmp4c, Chst11, Ciita, Clec4n, Clec7a, Clic1, Clmp, Cnn2, Col4a1, Col5a2, Coro1a,
Cotl1, Cpe, Creb5, Crip1, Cx3cr1, Cxcl16, Cyba, Cyfip2, Cyp2a4, Cyp4f18, Cytip, Dbn1, Ddr1, Cit, Dock2, Dpep2, Ecm1, Eda2r, Ehd2, Ehd4, Eif5al3-ps, Elf4, Elovl7, Emp1, Enc1,
Fblim1, Fbn1, Fcer1g, Flna, Fmnl1, Fscn1, Fxyd5, Galnt6, Gfpt2, Ggta1, Glipr1, Gltp, GM10040, Gm10263, Gm28437, GM9864, Golm1, Gpc3, Gprc5b, Gramd1b, Grcc10, H2-Eb1, H3c10, H3c11, Hes7,
Hid1, Hkdc1, Ier3, Igdcc4, Igfbp1, Igfbp3, Ighv1-55, Igkc, Ikzf1, Il33, Ipcef1, Iqgap1, Itga2, Itga3, Itga4, Itga6, Itgax, Itih5, Itpr3, Kif21b, Kif26b, Kpna2rt, Lama5, Laptm5, Lepr,
Lox, Ltbp3, Ly6d, Map4k4, Mfge8, Miox, Mmp12, Mmp14, Ms4a4a, Msn, Mthfd1l, Mtmr11, Mtrnr2l7, Myadm, Myo1g, Myo5a, Myof, Naip2, Nid1, Myc, Npc1l1, Nqo1, Ear2, Nrg1, Nt5e,
Nxn, Ocstamp, Osmr, Panx1, Pck2, Pdgfb, Pdlim7, Pgd, Pgk1-rs7, Phlda3, Pirb, Pak1, Plaur, Plp2, Pold4, Ppp1r18, Prmt2ip, Psat1, Psrc1, Ptk7, Ptprn, Pygb, Rac2, Racgap1, Rasal1,
Rnf225, RP24-560O24.2, Rps12, Runx1, Runx2, Runx3, S100a11, S100a4, S100a6, Sack1a, Scd2, Scn8a, Selenon, Selplg, Sema3g, Sema4d, Sla, Septin11, Serpine1, Serpinh1, Sfxn3, Sgsm1, Sh3bgrl3, Sh3kbp1, Sh3pxd2b,
Shc2, Sirpa, Slc22a27, Slc25a24, Slc7a11, Slc7a1, Slfn2, Slpi, Snhg16, Sorl1, Sox4, Sparc, Sparcl1, Spata20, Spn, Sprr1a, Srxn1, St3gal2, Sting1, Sult3a2, Synpo, Sytl5, Tagln2, Tcf24, Tff3,
Tgfb1, Thbs1, Thsd4, Timp1, Tlr1, Tnfrsf10b, Tnfrsf12a, Tnfrsf22, Tnfrsf23, Top2a, Tor4a, Trps1, Tspan2, Tspan8, Tuba1a, Tubb2a, Tubb2b, Ucp2, Unc5b, Ush2a, Vcam1, Vcan, Vim, Wdr1, Zfas1

Down-regulated or lower (250):
Aadac, Aadat, Abcb10, Abcd3, Abcg2, Acaa1b, Acad11, Acads, Acadsb, Acadvl, Acat3, Acbd5, Acsf2, Acsl1, Acsm1, Acsm3, Acsm5, Adh4, Adh5, Adh6-ps1, Adhfe1, Adtrp, Agmat, Agxt2, AI182371,
Ak2, Akr1c14, Akr1c19, Akr1d1, Alas2, Aldh1a1, Aldh1a7, Aldh4a1, Aldh6a1, Aldh7a1, Ankrd33b, Apol9b, Asl, Atg5, Atp5f1c, Atp5mc1, Atp5me, Baat, Bco2, Bphl, Brap, C6, Ca3, Ca5a, Cbs,
Ccs, Ces2a, Ces3a, Ces3b, Chd3, Chuk, Cisd1, Cmbl, Cog4, Coq8a, Coq9, Cox4i1, Cox6b1, Cox7c-ps1, Crot, Csrp3, Scp2, Cth, Cyc1, Cyp2c29, Cyp2c50, Cyp2c54, Cyp2d40, Cyp2d9, Cyp2e1,
Cyp2j5, Cyp4a12a, Cyp4f14, Cyp4f15, Cyp4v3, Cyp7b1, Cyp8b1, Ddx3y, Decr1, Dera, Dhrs4, Dhrs7l, Dlec1, Dmgdh, Dnaja3, Dpy19l3, Ech1, Echdc2, Eci1, Ecsit, Eif2s3y, Endog, Epb41l4b, Ephx2, Etfb,
Etfrf1, Etnk2, Eva1a, Fbxo3, Fbxo9, Fdx1, Fkbp4, Gabarapl1, Gas2, Gatd3a, Gcat, Gcdh, Gch1, Gfm1, Ggact, Ghr, Glo1, Glrx5, Glyat, Glyctk, Gm28635, Gphn, Gpx1, Grsf1, Gstk1,
Gstp1, Hacl1, Hagh, Hao1, Hbs1l, Hgd, Hibadh, Hibch, Hpd, Hsd17b10, Hsd17b8, Hsd3b2, Hsd3b3, Hsd3b5, Hsd3b7, Iah1, Idh3b, Ireb2, Isoc2a, Klkb1, Kmo, L2hgdh, Lap3, Larp1b, Lrrc61,
Marchf8, Mbl1, Mcm10, Mdh1, Mettl26, Mgst1, Mmut, Mrps7, mt-Nd3, Mup10, Mup12, Mup14, Mup21, Mup4, Mup7, Mup8, Mup9, Nadk2, Nars2, Nat8f1, Nat8f2, Nat9, Ndrg2, Ndufa9, Ndufb10,
Ndufb11, Ndufb2, Ndufb5, Ndufb7, Ndufb9, Ndufv1, Neb, Nfs1, Nipsnap1, Npr2, Nudt12, Nudt7, Oaf, Oaz1, Otc, Pah, Paics, Pcmtd1, Pde3b, Pecr, Pex6, Phyh, Plpbp, Pnpo, Pon1,
Ppm1k, Prodh, Ptgr2, Pxmp2, Retsat, Rmdn3, RP23-218K15.5, Sar1b, Sdha, Sdhb, Sec14l2, Sephs2, Serpina3l-ps, Slc10a5, Slc17a2, Slc22a28, Slc22a30, Slc25a13, Slc25a15, Mup1, Slc27a2, Slco1a1, Slco1b2, Smarcd2, Sod2,
Sord, Srd5a1, Stard7, Sucla2, Suclg2, Sult2a8, Suox, Susd4, Tlcd2, Tmem183a, Tmt1a, Tprkb, Tst, Ttc36, Ttc39c, Tymp, Ugt2b1, Ugt2b36, Ugt2b5, Ugt3a2, Ulk2, Upb1, Uqcrc1, Uqcrfs1, Uty
